Organism: Homo sapiens
Source: Harmonizome dataset CMAP Signatures of Differentially Expressed Genes for Small Molecules
Set type: small molecule perturbation
Association: gene-small molecule associations by differential expression of gene following small molecule perturbation
Measurement: gene expression by microarray

Increased expression (100):
ALDH1B1, ALDOAP2, ALG12, ALOX5, ASPH, ATF5, ATG10, BAZ1B, C11orf16, C19orf73, C3orf18, C8A, CALCB, CAMKMT, CCDC106, CCL16, CDH6, CEND1, CIAO3, COBLL1, CREM, CTAG2, DNAJC1, EGR4, EPB41L4A,
ERICH1, EXOC7, FBXO31, FRZB, GMPR, HAB1, HDGFL3, HEXIM1, HSPA2, HYAL1, IBSP, ICOSLG, IFIT1, IFIT5, IL1R2, KCNG1, KCNJ5, KIAA0513, KRT81, KSR1, LILRB3, LYRM9, MAP3K12, MMP14, MX1,
NLE1, NR4A3, NRG1, NUDCD3, OAS3, PAPPA, PAX5, PBX2, PDE4DIP, PDK4, PFKFB4, PLA2G4C, POM121L2, PTPRJ, RAB11FIP3, RAB15, RAB26, RBM34, REC8, RGS10, RIF1, RIMS2, RNF31, RNPEPL1, RPL35A,
SEMA4C, SEMA4G, SIX3, SLC11A1, SMURF1, SORBS3, SPHK2, STAB1, STARD13, STOML1, SULT1E1, TAAR2, TAT, TBC1D9, TBX6, TCL6, THBS1, THSD7A, TNK1, TNS1, TRPA1, UBE2I, UCP3, USP29, ZNF821

Decreased expression (98):
- ABCA7 (ATP binding cassette subfamily A member 7)
- ADAM15 (ADAM metallopeptidase domain 15)
- ADAMTS1 (ADAM metallopeptidase with thrombospondin type 1 motif 1)
- ALPK1 (alpha kinase 1)
- ANXA2P3 (annexin A2 pseudogene 3)
- AP5S1 (adaptor related protein complex 5 subunit sigma 1)
- APBB1IP (amyloid beta precursor protein binding family B member 1 interacting protein)
- ARMC7 (armadillo repeat containing 7)
- ASPSCR1 (ASPSCR1 tether for SLC2A4, UBX domain containing)
- B4GALT2 (beta-1,4-galactosyltransferase 2)
- BEND5 (BEN domain containing 5)
- CEP170B (centrosomal protein 170B)
- CHRNA9 (cholinergic receptor nicotinic alpha 9 subunit)
- COLQ (collagen like tail subunit of asymmetric acetylcholinesterase)
- CRELD1 (CRELD disulfide isomerase 1)
- CRYL1 (crystallin lambda 1)
- DFFB (DNA fragmentation factor subunit beta)
- DNMT3B (DNA methyltransferase 3 beta)
- DUSP8 (dual specificity phosphatase 8)
- ELSPBP1 (epididymal sperm binding protein 1)
- ENO2 (enolase 2)
- FCHO1 (FCH and mu domain containing endocytic adaptor 1)
- FGF9 (fibroblast growth factor 9)
- FGGY (FGGY carbohydrate kinase domain containing)
- FLVCR2 (FLVCR choline and putative heme transporter 2)
- FRMD1 (FERM domain containing 1)
- FRS2 (fibroblast growth factor receptor substrate 2)
- FYCO1 (FYVE and coiled-coil domain autophagy adaptor 1)
- GABRA4 (gamma-aminobutyric acid type A receptor subunit alpha4)
- GAMT (guanidinoacetate N-methyltransferase)
- GNG7 (G protein subunit gamma 7)
- GPR132 (G protein-coupled receptor 132)
- GTPBP6 (GTP binding protein 6)
- H3C8 (H3 clustered histone 8)
- HCAR3 (hydroxycarboxylic acid receptor 3)
- HEMK2 (HemK methyltransferase 2, ETF1 glutamine and histone H4 lysine)
- HSPA4L (heat shock protein family A (Hsp70) member 4 like)
- IL1RAPL2 (interleukin 1 receptor accessory protein like 2)
- ITPKC (inositol-trisphosphate 3-kinase C)
- KLF3 (KLF transcription factor 3)
- LIN7A (lin-7 cell polarity scaffold A)
- MAGOHB (mago homolog B, exon junction complex subunit)
- MAP3K1 (mitogen-activated protein kinase kinase kinase 1)
- MAP3K2 (mitogen-activated protein kinase kinase kinase 2)
- METTL8 (methyltransferase 8, tRNA N3-cytidine)
- MREG (melanoregulin)
- MRM1 (mitochondrial rRNA methyltransferase 1)
- MTMR12 (myotubularin related protein 12)
- MYO1E (myosin IE)
- NABP2 (nucleic acid binding protein 2)
- NOCT (nocturnin)
- NR1D2 (nuclear receptor subfamily 1 group D member 2)
- NSUN3 (NOP2/Sun RNA methyltransferase 3)
- NT5C (5', 3'-nucleotidase, cytosolic)
- PACC1 (proton activated chloride channel 1)
- PAFAH1B2 (platelet activating factor acetylhydrolase 1b catalytic subunit 2)
- PGAP4 (post-GPI attachment to proteins GalNAc transferase 4)
- PIGT (phosphatidylinositol glycan anchor biosynthesis class T)
- PLCB3 (phospholipase C beta 3)
- POMZP3 (POM121 and ZP3 fusion)
- PPDPF (pancreatic progenitor cell differentiation and proliferation factor)
- PPFIA4 (PPFI scaffold protein A4)
- PRAF2 (PRA1 domain family member 2)
- PSKH1 (protein serine kinase H1)
- PTPN4 (protein tyrosine phosphatase non-receptor type 4)
- PYGB (glycogen phosphorylase B)
- RAB8B (RAB8B, member RAS oncogene family)
- RCAN3 (regulator of calcineurin 3)
- RRP9 (ribosomal RNA processing 9, U3 small nucleolar RNA binding protein)
- SKI (SKI proto-oncogene)
- SLC17A9 (solute carrier family 17 member 9)
- SLC2A4RG (SLC2A4 regulator)
- SLC68A1 (solute carrier family 68 member 1)
- SNX15 (sorting nexin 15)
- SP140 (SP140 nuclear body protein)
- ST8SIA4 (ST8 alpha-N-acetyl-neuraminide alpha-2,8-sialyltransferase 4)
- STEAP3 (STEAP3 metalloreductase)
- TBXAS1 (thromboxane A synthase 1)
- TFAP4 (transcription factor AP-4)
- THBS4 (thrombospondin 4)
- TICAM1 (TIR domain containing adaptor molecule 1)
- TNRC6B (trinucleotide repeat containing adaptor 6B)
- TRIM36 (tripartite motif containing 36)
- TRMU (tRNA mitochondrial 2-thiouridylase)
- TRPS1 (transcriptional repressor GATA binding 1)
- TUBG2 (tubulin gamma 2)
- UNC13B (unc-13 homolog B)
- YOD1 (YOD1 deubiquitinase)
- ZBTB10 (zinc finger and BTB domain containing 10)
- ZFHX2 (zinc finger homeobox 2)
- ZFHX3 (zinc finger homeobox 3)
- ZHX2 (zinc fingers and homeoboxes 2)
- ZNF155 (zinc finger protein 155)
- ZNF250 (zinc finger protein 250)
- ZNF280B (zinc finger protein 280B)
- ZNF480 (zinc finger protein 480)
- ZNF747 (zinc finger protein 747)
- ZNHIT2 (zinc finger HIT-type containing 2)

Gene set: prasterone-3097
